# MCF7 TG101209 10NM 24H

Organism: Homo sapiens
Source: Enrichr library Sciplex Drug Perturbation Signatures 2025
Set type: genes differentially expressed after treatment with a drug or compound
Resource: https://jaspar.elixir.no/

Up-regulated or higher (499):
ZER1, DPH6, AOPEP, TMEM135, NOS1AP, AK1, DENND1B, POLR2A, TMEM120B, MAPKAP1, ZNF280D, USP32, DLG5, WIPF1, SMIM14, KLF6, USP3, JUP, BCL2, RAB6A, SH3BP5, SPOPL, CELF1, ZC3H14, UBE2E1,
RBM26, NMRAL1, ERCC6, TNRC18, DENR, ESYT2, PITPNC1, LASP1, SSR2, TRPM7, RHOB, MYO9A, RSF1, DSTN, SETX, CHMP4B, SLC26A2, NAA25, CEBPZ, ARL15, TXNRD2, IRS2, KPNA4, ATP11B, CASZ1,
SPTSSB, RBM25, PTPN12, PTPN1, HIP1, LEPROT, MICU1, PATJ, ITSN1, RALGAPB, ANKRD17, ARHGEF2, ZNF346, ESRP1, SPRED2, PDLIM1, SCD, INPP4A, IER2, CERS2, SYT1, ELOF1, S100A10, PLXND1, USP33,
WWTR1, LAMA5, FZD6, HOMER1, SLC39A11, SPIDR, CLASRP, SPPL2A, ANKS1B, PAWR, NR4A1, CSNK1G1, PPP6C, CBR4, TMTC2, SYNPO2, TFAP2C, MAP3K14, DNAH14, ELP2, OSGIN2, CEMIP2, FBXL17, NFIB, MTERF1,
NUMA1, AUTS2, ACBD3, THRAP3, B4GALT1, PPP3CB, ATXN7L3B, TRIQK, TACC1, SLC39A6, RAB30, RNFT1, NUDT5, TRPS1, KIF13A, ERC1, RUSC2, SLC22A23, TBL1XR1, DAPK3, DUSP4, NFAT5, LOC102724023, RIPOR3, MED4,
RLF, HRNR, POGZ, HEATR5B, ZDHHC17, ATP1B1, GOLGB1, TUFT1, GAB2, BCAS1, NIPAL2, RBL2, PISD, STC1, TRAPPC9, PALLD, ZNF83, MYO5C, C1QBP, PCBD2, USP9X, NKTR, TMEM117, TMEM41B, ANK3,
CD63, PDZD8, MIDEAS, CBFA2T2, G3BP1, TENM3, EIF2AK3, CCDC125, ESCO1, USP47, PTEN, ERBB3, SGCG, RTF1, ELOVL6, HSPA9, RPL21, FOXO3, KDM3A, LYPLAL1, ERC2, HERC4, YWHAG, ABHD17B, TRIO,
MAST2, MRPS18B, KIF3B, CREBBP, LARP4, PAIP2, TUBD1, KRT19, TACC2, NR3C1, PDLIM5, EGR1, PLCB1, MPP2, CAMKMT, DNAJB14, STXBP5, STAG2, CLIC4, PLIN3, CERCAM, KDM5B, NELFCD, MED13L, LITAF,
APPBP2, UBE2E2, FERMT2, R3HCC1L, TPM4, SEC16A, FUT8, SLC30A5, LRP1B, FBH1, CTBP2, RET, PPM1D, PAN3, LONRF2, HIVEP3, KDM4B, MALRD1, KIF21A, ARFGEF3, NBEAL1, SYAP1, CPEB4, VPS33B, MYO16,
EEIG2, CNKSR3, SREBF1, GMNN, NEO1, IP6K2, SLC43A2, ETFA, BRWD1, SPTLC2, KRT18, RTN3, SREBF2, LAMP2, SFTPA2, PRPF40A, TBC1D5, N4BP2L2, BMP7, STC2, HPCAL1, TIMP3, ATXN7, ATP1A4, TECPR2,
EMCN, ITGA3, YWHAQ, BRAF, FLNB, KIF16B, LUC7L3, TESMIN, IRS1, TAX1BP1, TRIM37, ATRNL1, ZSWIM6, NEDD9, DNAJB6, AFF1, MSI2, TTPAL, ICA1, ARHGAP12, TDRD3, BLTP3B, UBE2H, STX5, MBD5,
DSPP, TJP1, RAB11FIP1, NCOA3, CCT5, PPP1R2, PSMB5, UBR4, GRID1, MB21D2, RABEPK, CHCHD2, PHC3, FBXL20, AGO4, CDC73, ADNP, DUSP5, PHACTR2, IPO7, COX6C, MEF2D, TBC1D8, RAB10, VCL,
EMC3, PRKRIP1, GREB1, CDON, DYNC1H1, MYOF, XRN1, NAP1L4, MIA3, DARS1, NBEA, COG7, PPP3CA, SUMO2, CYRIB, LCMT1, HNRNPC, ZNF33B, RB1CC1, TRIM33, AREG, PNISR, TTC3, TNKS2, PTPRG,
ENAH, CMSS1, XKR6, JMJD1C, DOCK5, BAZ2B, RPL5, MCCC2, ARF4, EPHA6, PMM2, SEC63, DCAF4, USP34, FOXN3, DCAF11, STARD13, CDK6, ZNF75D, KRCC1, FOS, UTRN, UGDH, FOXP1, NIPBL,
ABCG1, RGS6, SCAPER, SLC25A24, RPS9, IDI1, TXNIP, SIPA1L3, GPR137B, NAV1, RPS3, SMARCB1, SGMS1, WDR26, SRSF4, PDE8A, ITPRID2, LMNA, MYH9, PARD6B, WASHC5, SFSWAP, AIG1, TBC1D9B, EFR3A,
ZNF592, MLPH, RDX, MARK3, ZNRF2, STAU1, CCT2, R3HDM2, SNX9, SRGAP1, PHYKPL, NR4A3, ERRFI1, MCM9, ARID2, COL5A1, RNF19A, CHORDC1, CNOT6, CLSTN2, FRAS1, RABGAP1L, EEA1, MYO1E, COMMD10,
RAPGEF5, OGA, YWHAZ, CCZ1B, COL18A1, RPS3A, UNC13B, PCM1, N4BP2, PLEKHB2, SLC12A2, DHX29, PEAK1, MYL6, TPM1, BASP1, CFLAR, RREB1, RAP1A, ACVR2A, VMP1, SVIL, CCM2, FBXO28, EIF2AK4,
NAV3, SEMA3B, ATOSA, SHTN1, CSRP1, SECISBP2, ROCK2, PACSIN2, RNF115, ABAT, ZSWIM5, TMEM263, NR4A2, GPRC5A, CLIP1, COBL, RPRD1A, TAB2, MYADM, TFF1, USP43, SLC38A1, PPM1H, PDS5B, WEE1,
KIAA1549, RPN2, RAPH1, SEC23IP, SLC7A2, MYO1D, KDM7A, GATA3, CHD4, ELAPOR1, UGCG, TXNDC16, FTCDNL1, PABPC1, VPS72, SAR1B, KLHL23, TSPAN12, TCF25, ITGB4, PDCD4, CORO1C, GNA14, TRA2A, STK40,
LGALS3, TOB1, PRICKLE2, ACTN1, ZNF124, GABPB1, ABI1, LDLRAD4, DCDC2, THSD4, REPS1, SLC25A13, TMEM178B, ZKSCAN1, SHROOM3, CLU, EXT1, MRTFB, KIAA0513, MACF1, SLC25A25, KAT7, KRTAP11-1, RAB3D

Down-regulated or lower (499):
LAPTM4B, RPS25, SMURF2, APRT, TMPRSS4, PRR14L, SUPT5H, PFKP, ZNF292, RPS29, NUP214, LIN52, TEAD1, ADAMTS19, LNPEP, NUCKS1, SMC1A, PIK3R1, TUBA1B, IFITM3, DLGAP5, NCAPD2, HMGN1, AURKA, H2AJ,
TBC1D9, CNOT2, EMSY, VPS13B, HIPK2, BRIP1, KNOP1, TMCC1, DYRK1A, APBB2, FOXA1, PTGES2, ARNT2, GNGT1, CXXC5, PIK3CB, EPCAM, WWC1, POTEF, COX4I1, GSK3B, CBX5, RPS11, DKK1, ATP5F1E,
PCDH7, CRK, PPP1R12B, HELZ, ZRANB3, PSMA7, CCDC170, ISG15, TRERF1, ARID1B, SIL1, HECTD1, PPDPF, ZNF718, AGAP1, BTN3A3, SKA2, SCLT1, CADPS2, RAN, PDE7A, RRBP1, NECAB1, SLC16A7, RPS19,
PPP1CA, JRK, CDK17, MRPL13, TMEM160, DDX6, PPCDC, SLC2A1, TENT4B, BPTF, SBNO1, EIF3I, SMG1, TLK2, PKP4, TAF1B, RXRA, SNRPB, MROH1, TMEM63A, EMP2, STARD10, WNK1, MAST4, STK10,
ZNF703, ADAR, XPO1, SHISA9, BLM, HSPH1, SSBP2, ARPC2, DIP2B, HMCN1, VTA1, PIP4K2A, PAFAH1B1, SERPINA2, HSPA5, RPS2, AP1G1, ENO1, ABCA2, ASH1L, DENND1A, AP3B1, LLGL2, UBE2R2, EIF2B3,
SLC44A2, CDC42SE2, REST, BRMS1L, ATAD2, RCOR3, BIRC6, RPL28, PACS1, MTHFD1, PARP14, MKI67, COX8A, RIGI, RNF103-CHMP3, PPP1R10, MTG2, KMT2E, NRCAM, RPL32, XPO4, LMBR1, ZNF791, GTF2I, CTNND2,
DHCR7, AGR2, FTH1, HP1BP3, EPRS1, CYP1B1, PPIA, MRTFA, NELFB, KIF15, RTN4RL1, SYNE2, MCM4, SLC35E1, NCBP3, RAD51B, MPHOSPH9, DIAPH1, NUP210, ZC3H18, TTF2, TET2, GRINA, SIDT1, KHDRBS1,
NRG3, SMYD3, NSMCE2, PGCKA1, RPL14, CANX, BTRC, SENP5, BSG, RNGTT, CALM2, VPS53, CDH18, RDH11, RPL6, TP53, RPLP1, GNAS, CENPF, PRLR, ARTN, YWHAB, CAMK2D, RPL37, KBTBD2,
PKM, UNK, LRIF1, TRIM14, PTK2, RORA, RPL7A, SLC52A2, PRDM6, EEF1A2, HACD2, KTN1, PARK7, BAZ2A, PPA2, EIF5AL1, RPL4, PXDN, NPDC1, RPL10A, PITPNB, ILRUN, ASAP2, FKBP8, CDV3,
SEMA3C, EEF2, UBC, LRRC58, TKT, NUDC, TUBB, MIB1, POLG2, RPL23A, DHDDS, GATAD1, PDS5A, CACNG4, DLG1, RPS14, CCSER1, SCYL2, PRR11, ROCK1, PPM1G, BTBD7, SCAF11, TMBIM6, KDM2A,
RCC1, NSD2, ANKIB1, GFRA1, RPS8, RPL8, PTPN11, DHX15, TET3, RBM39, SULF2, TANC2, ARRB1, GRHL2, SSR4, RAPGEF1, RHOD, RASAL2, GPBP1, STT3B, MDN1, CAMSAP2, BFAR, PRKAG2, EP400,
KIAA1671, RPL31, HADHA, EIF4B, RPS17, TRAPPC10, FANCI, DPP8, PBX3, GPR107, CAPNS1, SAMD1, SYNGR2, INTS2, UBAP2L, PRRC2B, ICMT, PPP2R5C, CUEDC1, RHOBTB3, TAC4, LTBP3, YWHAE, SMG7, MACROD1,
PRC1, DPM1, MASTL, SHANK2, HS6ST3, PHTF2, EPN2, GMDS, WARS1, PTGES3, GLYR1, SLC39A1, TOM1L2, PFN1, CCND1, EHMT1, GPATCH8, CALR, TRAP1, RPS27, MTCH2, EPHA4, HSPB1, HOMER2, RASGRP1,
PPFIA1, CDKAL1, POLA2, ZNFX1, AMZ1, CA12, HUWE1, CTSA, EIF2AK2, BRI3BP, SMARCA4, RPL27, MON2, RPS16, CAPN1, NR2F2, SATB2, SCFD1, HERC6, CTSD, FAU, IFI6, JPT1, CLTC, DNMT1,
TMX1, ATP5F1B, PCNX1, TMEM116, GALNT3, SYNCRIP, XXYLT1, RUNX1, SET, COXFA4, THADA, YY1, RAD18, INVS, HSPD1, GAPDH, NUDCD1, NAA15, BLTP1, RPS7, HM13, CTNNA3, RBBP6, NEMF, LOC112694756,
RPL37A, INPP4B, DAD1, SARS2, TNK2, TPD52L2, DIDO1, IFI27, RBM10, CYB561, VKORC1L1, STARD7, LARGE1, ACTN4, CD81, SAP130, CELSR1, LGALS3BP, RPS21, NF1, GFPT1, OXR1, PTDSS1, NANS, MAP3K20,
TLK1, RAD21, VAPB, RANBP17, CLASP1, RPRD2, RPL30, AURKAIP1, XRCC3, IFNAR1, KAZN, SLC6A14, UTP14C, CSE1L, SMC4, PCSK6, MAP3K1, TSEN54, HSP90AB1, HECW2, PLOD2, CHD6, KYNU, RPL29, KIF4A,
ADCY1, MBD4, PPIB, TOP6BL, TGOLN2, CCDC138, LSG1, RPS6, GNAQ, NHERF1, USP1, SBF2, NUP62, NME1, ZMYM4, GSTO2, VOPP1, NALF1, STOX2, LY6E, KCNK15, DDX46, PRKDC, SRGAP2, HNRNPA2B1,
NRIP1, PDIA6, SPAG9, KAT6B, KPNB1, RPLP2, EML5, IQGAP1, SPNS1, EIF4G1, STX16, MARCHF1, NUP160, XRCC5, GSE1, SUCLG2, TMEM164, GNB1, PSMD12, CPA6, GIPC1, PRKCA, CDT1, PARD3, MTCL2,
MCM3AP, JARID2, QKI, CMTM4, GRB2, ZFHX3, ARIH1, NSD1, FOXRED2, TPM3, CLDN3, LARP1, MED13, PSMC5, TRRAP, SLMAP, TMPO, RPL15, CATSPERB, MTOR, USP37, ILF3, BMPR2, RPS5
